BB-86-BE39_10uM
Homo sapiens, Harmonizome dataset NIBR DRUG-seq U2OS MoA Box Gene Expression Profiles

Dose=10uM, Colchicine, Tubulin Polymerase Inhibitors targeting TUBA4A, TUBB2A, TUBA1A, TUBA1B, TUBB3, TUBB4A, TUBB4B, TUBB1, TUBB6, TUBA1C, TUBA3E, TUBA3D, TUBB, TUBB8, TUBB2B, TUBA3C, TUBG1, TUBG2, TUBD1, TUBA8 (Novartis, 6167)

Link: https://pubchem.ncbi.nlm.nih.gov/compound/6167
Set type: drug perturbation
Association: gene-drug perturbation associations by differential expression of gene following drug perturbation
Measurement: gene expression by RNA-seq

Increased expression (263):
MT2A, TAGLN, KRT17, ATP6V0B, HRNR, TIMP1, CSRP1, CDC20, MT1E, SDC4, PLAUR, RANGAP1, HMGA1, KISS1, SLC52A2, LINC02762, TSPO, MYL9, ARFGAP1, UPP1, RHOC, GSTP1, BCL2A1, CD63, PHLDA2,
CIB1, MRPS34, BUD31, EIF5AL1, KRT18, ARPC4-TTLL3, ZYX, TOMM40, CCL3, PES1, VGF, PFDN2, SPHK1, TM4SF1, RPS19BP1, RPL37A, MAPKAPK2, TMEM147, DVL1, SLC3A2, RPS15, PRR9, KRT34, KIFC3, MTLN,
FXYD5, SELENOM, RPL37, MAP7D1, EIF6, CLIC1, SSR4, FAU, RNF145, PHC2, IL11, EXOSC4, IL24, SSR3, MYDGF, YIF1A, SNRPB, SEC61A1, TGM2, GUK1, EIF4EBP1, MTCH1, TRPM2, INSL4, ZNHIT1,
CHPF, PYCR1, FKBP2, PDLIM4, SYNGR2, PLOD3, OCIAD2, SMAGP, CD81, ACTG2, PSMB3, BOP1, POLR2F, NR4A3, PLEC, MLF2, RNF181, PFN1, OSBP2, SLAMF9, PCSK7, NOP16, NME1, SPOCD1, TXNL4A,
RPLP2, LSM7, EXTL3, SH3BP5L, AUP1, IL18, KLF16, LAMTOR1, MAP2K3, CLMB, SNRPD2, RPL8, MZT2B, DLGAP4, NANS, HGS, MRPL41, CCNI, ARPC1B, PSMB6, ATOX1, ZNF593, GAPDH, GCNA, PSMD2,
FSTL3, CST3, RPS27, RPL18A, SAA2, COX6A1, ADRM1, NELFB, MZT2A, MRPL52, CD59, EPHA2, NAA10, GALE, MFGE8, IMP4, CCNB1, MFSD2B, P4HB, CIAO2B, GADD45GIP1, CDC34, HSPA8, ZNRD2, PUF60,
KRTAP2-3, TIMM13, SEMA7A, CYB5R3, SNU13, CLTB, CD44, RELB, CTTN, NF2, NLRP3, DUS1L, SRMS, ELOF1, AURKAIP1, RPL38, NDUFB9, ARC, PRMT1, GLIPR1, TIMM50, CAVIN1, UBALD2, TAGLN2, GRINA,
SH3GL1, TNFRSF12A, RPS5, BOLA2B, PQBP1, PIM3, HMOX2, TPD52L2, S100A6, SSR2, NHP2, ZNF598, PIEZO1, NPDC1, CORO1B, RUVBL2, TMEM109, PSMB7, SERF2, FOXD1, SPNS1, SLC1A5, GET3, FOSL1, COX6B1,
SCG5, EMP3, SZRD1, TMBIM6, ETV4, IFRD2, MT1H, IMPDH1, CLPTM1, YDJC, TMEM205, NR4A1, RACK1, LY6E, UBA52, GLRX, NDUFB10, PLEKHM2, PHB2, TPM2, ESM1, PPP1R14B, ITPA, DHX37, CSNK1E,
PPIB, NPM3, MT1X, ZDHHC8, NNMT, SIGMAR1, BIRC5, PEX14, RNF220, CORO7-PAM16, RPL28, SH3BGRL3, IPO4, NDUFS7, PPY, TBCB, ILK, ERGIC3, HPCAL1, ATG101, COTL1, ELOVL1, POLR2J, KRT15, DUSP5,
DNLZ, ASL, MRTO4, USP36, WDR1, ATG4B, SH2D5, MRPL12, SYTL3, CLN6, PTPRF, FBXW5, CBX6

Decreased expression (191):
TUBB, DHRS2, CLPTM1L, TMSB4X, PCLAF, TPM1, ID1, CPA4, RRM2, STMN1, GINS2, EDN2, EEF1A1, MCM6, BMP4, HBP1, TYMS, HSPA1A, PTMA, TUBA3C, TMEM37, LOXL4, CYB5A, RHOBTB3, TPT1,
SOX4, CALM2, MCM3, MAGED1, PCLO, GADD45B, KTN1, TUBA1C, PDLIM1, TUBA1B, MTHFD2, TUBB4B, PLCXD1, APOBEC3B, JUND, CAV1, NAP1L1, NFKBIA, MDK, COL1A1, RBM3, GNAS, SLC25A15, ACKR3, FOXS1,
LMCD1, CNPY4, RPS4X, DUT, NPC2, MCM7, GABARAP, TCEAL2, PLAC8, MUSK, RPS27L, GSTM4, WNT6, ADGRG1, SERPINH1, RPL5, SMAD7, BAG2, NFIB, CDK1, SRSF2, CRIP2, ZXDB, AMIGO2, CBX4,
AKR1B1, HMGB2, SERPINE1, PMEPA1, ARL4C, HNRNPD, HNRNPA2B1, IER5, CUL4B, HSD17B4, KHDRBS1, JPT1, ESCO2, SCD, SLBP, DDB2, HRCT1, C1orf198, MAB21L4, CKS1B, BEST1, WNT11, SSC4D, CTSL, LRRN1,
CXCL14, MCM5, SUMO2, VMP1, ARID1A, MTUS1, TOP2A, DYSF, BTG2, ACTR10, TRIM16, MSMO1, PARD6G, PGRMC1, FEN1, HMGN1, TMEM107, MORF4L1, PER3, ERH, NCOA1, FSTL1, ARPIN-AP3S2, RPS20, CDC45,
FDXR, MELK, ARL6IP1, SIVA1, BEX3, SEC11A, SPARC, N4BP1, PLK2, SMAD6, TPGS2, CALM1, PRAME, ZNF404, RGS9BP, HAPLN1, PCNA, TRIR, CDC6, RMI2, PHF6, ZNF467, S1PR3, ANXA10, HEBP1,
IRF2BP2, S100A10, PFN2, VAMP2, KANK2, CDKN2C, ALOX5, BNIP3L, LRIG1, CDK4, PALLD, SYNGAP1, TNFSF9, E2F1, CCDC34, SHOC1, ARHGEF40, MN1, SENP6, TCF7L2, RBP1, CSDC2, SOCS1, RPS8, SAV1,
TMEM200C, TAF7, PDXK, FZD1, MAGEF1, VRK2, HAUS4, OLA1, PITPNB, ANXA5, FHL2, PPP1CC, TNNI3, F2R, SLC38A2, CENPM
